BRD-A45498368_WYE-125132_A549_24_h_0.12_um
Homo sapiens, Harmonizome dataset LINCS L1000 CMAP Signatures of Differentially Expressed Genes for Small Molecules

Set type: small molecule perturbation
Association: gene-small molecule associations by differential expression of gene following small molecule perturbation
Measurement: gene expression by L1000 assay

Increased expression (97):
RBKS, KCNN4, DPP4, VAT1, RELB, SERPINB1, IRS1, TFPI, PTCH1, BHLHE41, ANXA4, NOP53, CCNG2, IRS2, PDGFC, GOLGA8A, SLC12A2, CD55, EGFR, BCL6, MET, VDAC1, C1RL, ENC1, KIZ,
1060P11.3, SOX9, GOLGA8H, ARL4A, F5, SERPINE1, COL4A1, PNRC1, LY75, MAP2K5, RPL36, LXN, DOCK9, AMDHD2, FOSL2, CRIM1, PTX3, TACC2, LAMC2, IGBP1, ZBTB20, LGALS8, PPL, TGM2, MTMR11,
DUSP4, RARRES1, ATP9A, SPOCK1, TFPI2, COL18A1, TGFBR2, AMIGO2, SORBS2, IMPDH2, GRN, AHNAK2, HBP1, ASXL2, PAM, VPS13C, LAMA4, TM4SF1, CAVIN2, TM4SF4, TTC3, RPL38, MAFF, NEAT1, CAMLG,
PAPSS2, DPYD, HEBP1, OPTN, ETV1, TRAPPC6A, CST1, ABCC3, MGLL, OGT, SULF1, PLCB4, KRT7, CXCL8, BEX3, SOX4, PLAAT3, WDR45, IDS, COBL, CCPG1, NEBL

Decreased expression (89):
- CENPU (centromere protein U)
- ZWINT (ZW10 interacting kinetochore protein)
- ENAH (ENAH actin regulator)
- MCAM (melanoma cell adhesion molecule)
- YKT6 (YKT6 vesicular SNARE protein)
- E2F8 (E2F transcription factor 8)
- TUBG1 (tubulin gamma 1)
- CDK2 (cyclin dependent kinase 2)
- NUSAP1 (nucleolar and spindle associated protein 1)
- LRRC59 (leucine rich repeat containing 59)
- ADI1 (acireductone dioxygenase 1)
- FEN1 (flap structure-specific endonuclease 1)
- MAD2L1 (mitotic arrest deficient 2 like 1)
- LSM1 (LSM1 homolog, mRNA degradation associated)
- CSRP2 (cysteine and glycine rich protein 2)
- TNNT1 (troponin T1, slow skeletal type)
- SPC25 (SPC25 component of NDC80 kinetochore complex)
- FANCI (FA complementation group I)
- NCAPG (non-SMC condensin I complex subunit G)
- RFC3 (replication factor C subunit 3)
- S100A8 (S100 calcium binding protein A8)
- POLE2 (DNA polymerase epsilon 2, accessory subunit)
- EIF4EBP1 (eukaryotic translation initiation factor 4E binding protein 1)
- DLGAP5 (DLG associated protein 5)
- ATAD2 (ATPase family AAA domain containing 2)
- BIRC5 (baculoviral IAP repeat containing 5)
- TPSAB1 (tryptase alpha/beta 1)
- GINS1 (GINS complex subunit 1)
- NCAPH (non-SMC condensin I complex subunit H)
- CIT (citron rho-interacting serine/threonine kinase)
- TSPAN13 (tetraspanin 13)
- TRIP13 (thyroid hormone receptor interactor 13)
- NIBAN1 (niban apoptosis regulator 1)
- ORC6 (origin recognition complex subunit 6)
- PHGDH (phosphoglycerate dehydrogenase)
- GINS3 (GINS complex subunit 3)
- CDC7 (cell division cycle 7)
- PTGDS (prostaglandin D2 synthase)
- DHCR24 (24-dehydrocholesterol reductase)
- DTL (denticleless E3 ubiquitin protein ligase adapter)
- PRIM1 (DNA primase subunit 1)
- CDK1 (cyclin dependent kinase 1)
- MELK (maternal embryonic leucine zipper kinase)
- FGFR3 (fibroblast growth factor receptor 3)
- PYCR1 (pyrroline-5-carboxylate reductase 1)
- BUB1B (BUB1 mitotic checkpoint serine/threonine kinase B)
- CENPN (centromere protein N)
- TMPO (thymopoietin)
- CDC25A (cell division cycle 25A)
- NLRP2 (NLR family pyrin domain containing 2)
- CA2 (carbonic anhydrase 2)
- AURKB (aurora kinase B)
- NR2F6 (nuclear receptor subfamily 2 group F member 6)
- MARS1 (methionyl-tRNA synthetase 1)
- EXO1 (exonuclease 1)
- MCM10 (minichromosome maintenance 10 replication initiation factor)
- LMNB1 (lamin B1)
- UBE2C (ubiquitin conjugating enzyme E2 C)
- TIMELESS (timeless circadian regulator)
- CCNA2 (cyclin A2)
- HAT1 (histone acetyltransferase 1)
- CDKN3 (cyclin dependent kinase inhibitor 3)
- RFC4 (replication factor C subunit 4)
- RAD51 (RAD51 recombinase)
- RFC2 (replication factor C subunit 2)
- CRABP2 (cellular retinoic acid binding protein 2)
- PSPH (phosphoserine phosphatase)
- CSTA (cystatin A)
- DSCC1 (DNA replication and sister chromatid cohesion 1)
- MIS18A (MIS18 kinetochore protein A)
- PBK (PDZ binding kinase)
- MYBL2 (MYB proto-oncogene like 2)
- TK1 (thymidine kinase 1)
- SKP2 (S-phase kinase associated protein 2)
- RFC5 (replication factor C subunit 5)
- CDC6 (cell division cycle 6)
- OIP5 (Opa interacting protein 5)
- GAL (galanin and GMAP prepropeptide)
- AURKA (aurora kinase A)
- NAT1 (N-acetyltransferase 1)
- H2AX (H2A.X variant histone)
- MCM4 (minichromosome maintenance complex component 4)
- SHCBP1 (SHC binding and spindle associated 1)
- GINS2 (GINS complex subunit 2)
- NCAPG2 (non-SMC condensin II complex subunit G2)
- S100A9 (S100 calcium binding protein A9)
- RRM2 (ribonucleotide reductase regulatory subunit M2)
- KRT5 (keratin 5)
- ITGAE (integrin subunit alpha E)
